pheniramine-4012
Homo sapiens, Harmonizome dataset CMAP Signatures of Differentially Expressed Genes for Small Molecules

Set type: small molecule perturbation
Association: gene-small molecule associations by differential expression of gene following small molecule perturbation
Measurement: gene expression by microarray

Increased expression (97):
- ABCC2 (ATP binding cassette subfamily C member 2)
- AIM2 (absent in melanoma 2)
- ARTN (artemin)
- ATP10B (ATPase phospholipid transporting 10B (putative))
- ATRNL1 (attractin like 1)
- B3GALT2 (beta-1,3-galactosyltransferase 2)
- BEST1 (bestrophin 1)
- BTN3A2 (butyrophilin subfamily 3 member A2)
- CACNA1G (calcium voltage-gated channel subunit alpha1 G)
- CADM4 (cell adhesion molecule 4)
- CASP4 (caspase 4)
- CCDC186 (coiled-coil domain containing 186)
- CCL23 (C-C motif chemokine ligand 23)
- CDKN1C (cyclin dependent kinase inhibitor 1C)
- CHRNA3 (cholinergic receptor nicotinic alpha 3 subunit)
- CLSTN3 (calsyntenin 3)
- CYP4A11 (cytochrome P450 family 4 subfamily A member 11)
- DHX34 (DExH-box helicase 34)
- DLX5 (distal-less homeobox 5)
- DPP4 (dipeptidyl peptidase 4)
- DTX2P1-UPK3BP1-PMS2P11 (DTX2P1-UPK3BP1-PMS2P11 readthrough, transcribed pseudogene)
- EDDM3A (epididymal protein 3A)
- EDN3 (endothelin 3)
- FASTKD4 (FASTK mitochondrial RNA regulator 4)
- FBXO40 (F-box protein 40)
- FLJ22184
- FRMD8 (FERM domain containing 8)
- GAB1 (GRB2 associated binding protein 1)
- GAL3ST4 (galactose-3-O-sulfotransferase 4)
- GASK1B (golgi associated kinase 1B)
- GNRH1 (gonadotropin releasing hormone 1)
- GPR135 (G protein-coupled receptor 135)
- HEG1 (heart development protein with EGF like domains 1)
- HLCS (holocarboxylase synthetase)
- HTR7 (5-hydroxytryptamine receptor 7)
- IL15 (interleukin 15)
- ITGB3 (integrin subunit beta 3)
- ITPK1 (inositol-tetrakisphosphate 1-kinase)
- KAZN (kazrin, periplakin interacting protein)
- KCNC1 (potassium voltage-gated channel subfamily C member 1)
- KCNH1 (potassium voltage-gated channel subfamily H member 1)
- KCNH6 (potassium voltage-gated channel subfamily H member 6)
- KCNN1 (potassium calcium-activated channel subfamily N member 1)
- KDSR (3-ketodihydrosphingosine reductase)
- KIF25-AS1 (KIF25 antisense RNA 1)
- LBX1 (ladybird homeobox 1)
- LIMD2 (LIM domain containing 2)
- LRIG1 (leucine rich repeats and immunoglobulin like domains 1)
- LRRN3 (leucine rich repeat neuronal 3)
- LUM (lumican)
- MME (membrane metalloendopeptidase)
- MRAS (muscle RAS oncogene homolog)
- MS4A4A (membrane spanning 4-domains A4A)
- MTMR7 (myotubularin related protein 7)
- MYB (MYB proto-oncogene, transcription factor)
- NDRG2 (NDRG family member 2)
- NPAS1 (neuronal PAS domain protein 1)
- NPFFR1 (neuropeptide FF receptor 1)
- NRG1 (neuregulin 1)
- NRXN3 (neurexin 3)
- OR10H1 (olfactory receptor family 10 subfamily H member 1)
- PALM (paralemmin)
- PCK1 (phosphoenolpyruvate carboxykinase 1)
- PLA2G3 (phospholipase A2 group III)
- PLA2G5 (phospholipase A2 group V)
- PLAC4 (placenta associated 4)
- PLEKHB1 (pleckstrin homology domain containing B1)
- PRAF2 (PRA1 domain family member 2)
- PRELID3A (PRELI domain containing 3A)
- PRKCE (protein kinase C epsilon)
- PRKCI (protein kinase C iota)
- PRORP (protein only RNase P catalytic subunit)
- PRTN3 (proteinase 3)
- PTPRR (protein tyrosine phosphatase receptor type R)
- PVR (PVR cell adhesion molecule)
- RAB11B (RAB11B, member RAS oncogene family)
- RFX2 (regulatory factor X2)
- RFXAP (regulatory factor X associated protein)
- RGS12 (regulator of G protein signaling 12)
- RGS16 (regulator of G protein signaling 16)
- RNASE1 (ribonuclease A family member 1, pancreatic)
- SCN2B (sodium voltage-gated channel beta subunit 2)
- SELP (selectin P)
- SGCD (sarcoglycan delta)
- SGSM3 (small G protein signaling modulator 3)
- SLC25A30 (solute carrier family 25 member 30)
- SOX5 (SRY-box transcription factor 5)
- ST8SIA1 (ST8 alpha-N-acetyl-neuraminide alpha-2,8-sialyltransferase 1)
- STK24 (serine/threonine kinase 24)
- TACR1 (tachykinin receptor 1)
- TAL1 (TAL bHLH transcription factor 1, erythroid differentiation factor)
- TBX6 (T-box transcription factor 6)
- TMEM176A (transmembrane protein 176A)
- TNFRSF11B (TNF receptor superfamily member 11b)
- TRGV5 (T cell receptor gamma variable 5)
- VPS45 (vacuolar protein sorting 45 homolog)
- ZNF362 (zinc finger protein 362)

Decreased expression (98):
HSPA1L, RUSC2, FBXL15, PAK3, FAAP24, NKX3-2, CCNJL, EYA4, TBC1D17, NOL12, POMT2, CRELD1, CWF19L1, EXO5, CUZD1, BST1, ZFP30, EPN1, ONECUT2, SLC2A8, H1-6, PALMD, SARS2, PADI1, MYLIP,
KDM5C, CLN6, BAHCC1, PLA2G15, IL17RB, ALS2CL, R3HCC1L, PTPN3, TAOK1, PPP2R3B, MMP3, PLCB3, SLC6A9, CIDEB, MNMIP1, LHPP, SND1-IT1, ETNK2, MUM1, CA9, STK16, ATP7B, ME3, OTUB2, ABCB8,
FBXL7, ZNF268, MXD3, METTL25B, BGLAP, ARC, SHROOM2, GIT1, MANBA, XYLT2, H3C1, PRKCD, IFI35, ARHGEF16, GJA9, RWDD2A, SERPINI1, KDM7A, IPPK, CPEB1, KRT8P12, ZNF528, IL11RA, HSF2BP, ACIN1,
PLD3, SLAMF7, IFNAR1, IFNA17, SSTR4, SPATA1, PIP, DNAH17, FER, HSD17B8, KDM4D, FAM204A, GDAP1, PLCG2, WDR76, PRSS8, TUT1, AGO4, POLR1HASP, PHC1, TBC1D8B, MRNIP, EHF
